Organism: Homo sapiens
Source: Harmonizome dataset NIBR DRUG-seq U2OS MoA Box Gene Expression Profiles
Set type: drug perturbation
Association: gene-drug perturbation associations by differential expression of gene following drug perturbation
Measurement: gene expression by RNA-seq

Increased expression (15):
THOC6, COPZ1, FAU, RPL18A, LSM7, GAREM2, LGALS1, NDUFA11, FBXW5, TAGLN, RHOG, SELENOW, UQCC3, NDUFB10, KRT81

Decreased expression (5):
DHRS2, EIF1, CKAP2L, HNRNPA2B1, ARF6

Gene set: BC-48-WT15_0.1uM
Dose=0.1uM, Thymidine Phosphorylase Inhibitors targeting TYMP (Novartis, 5287953)
Link: https://pubchem.ncbi.nlm.nih.gov/compound/5287953
